Screen: Cell-essential genes in a TP53BP1 KO background in HEK293-A, Mutation: TP53BP1 (ETG7158) KO
Species: Homo sapiens
Database: BioGRID ORCS
Description: Authors screened for genes essential in a TP53BP1 knockout HEK293A cell line
Cells: HEK293-A (Embryonic Kidney Cell Line)
Setup: Timecourse, 21 Days, Mutation: TP53BP1 (ETG7158) KO
Phenotype: cell proliferation
Library: Toronto Knockout version 3 (TKOv3) (CRISPRn, knockout, Cas9)
Format: Pool, negative selection
Genes scored: 18053
Analysis: BAGEL
Study: Feng X (2022), PMID 35559673

Hits (1988):
CDIPT, RRM1, RPL14, EIF3D, SUPT6H, PSMA6, HSPA9, UTP4, DDX11, RAD51B, CENPN, EIF3F, GTF2A2, POLR1B, GMPPB, EIF3A, ELP5, MRPL57, PSMA5, SART3, CENATAC, CCT6A, ERCC2, COPA, HEMK2,
NSMCE3, DUT, LSM2, NOP16, GPN3, SUGT1, PRPF38A, POLR2C, DYNC1I2, RPL38, IMP3, PSMB7, SF3B4, CCT2, TUBGCP4, WDR33, IBA57, SNRPA1, QRSL1, PCNA, NAA10, RAD51D, CIAO2B, PSMB2, DHX37,
SPOUT1, RCL1, RPS11, XPO1, PPP1R8, VARS1, RPL8, WDR18, ISG20L2, PRPF38B, TUBB, TBCA, NOL11, DHX15, DBR1, TWNK, ALG1, SS18L2, DHDDS, EIF2B5, LRR1, EXOSC2, ALG2, MRPL13, BUB3,
PSMC5, VARS2, POLR2L, EXOSC5, TFB2M, HSPA5, STRAP, DHX33, ZNF407, GRPEL1, RPS3, CSE1L, FTSJ3, TRAIP, PSMA4, LONP1, NARS1, NUDC, YARS1, NAA50, PLK1, HNRNPU, SBDS, PHB2, RACK1,
DHX9, NUP50, UTP23, RPL18, SPC25, HNRNPK, FARSB, NAA25, LSM7, PSMA3, CFL1, EIF3B, NGDN, EXOSC8, EIF3I, RARS2, DAD1, ARF4, UROD, DKC1, SNRPD1, GEMIN8, THOC7, VCP, CDC123,
DDX46, NUP93, PSMB1, TCP1, TXNL4A, POLR3H, SF3B5, LTO1, PSMD7, FCGR1A, PES1, NOP58, CCT3, CPSF4, NOB1, NXT1, RAN, OIP5, PCBP1, MARS2, CCT8, VPS28, RPL11, FARSA, PRPF8,
DRD5, MRPS11, CHCHD4, UTP20, SRP14, UTP15, RPL36, RPL28, XRCC5, EIF2S1, QARS1, ELP6, MTOR, WDR1, PDCD11, TONSL, NAA38, CDCA5, BRCA2, SMU1, INTS11, CDK12, EIF3G, RACGAP1, UBL5,
NUP85, PSMD3, GPN1, RANGAP1, DSCC1, KPNB1, DDX23, FAAP100, POP5, ELOB, SSU72, RFC3, WDR82, WAPL, RABGGTB, CDC45, NUP214, MTREX, CCNA2, KRR1, BYSL, MAD2L2, MOCS3, TICRR, ANKRD49,
RTCB, CCNK, POLR1A, LAGE3, DAP3, TPT1, TSR2, TIMELESS, PSMB4, OGT, WDR43, RPP21, ALG13, WDR12, LSG1, U2AF1, AURKA, SNRNP200, DDX55, FXN, RUVBL1, AFG3L2, RRP1, UTP6, AARS1,
RPL3, NVL, LARS2, DDX10, ATP6V1A, DDX51, SUPT4H1, RAD1, CCT5, HINFP, NUP133, TSFM, DDX3X, SMC2, SUPV3L1, CPSF1, CENPM, TSR1, TOP3A, SEPSECS, ATP5F1B, DTL, SMC4, NAE1, ETF1,
NSMCE1, MRPL44, POLR3C, WDR74, C1QBP, HYPK, INTS9, NUP205, SUPT16H, NUFIP1, FARS2, ALDOA, SNW1, SF3B3, RAD51, CDCA8, EIF4A1, KTI12, PSMC6, GAPDH, DDX39B, GTPBP8, WDR77, SNUPN, MTG2,
CDC16, SF3A2, RPL7, CCT7, PSMD12, ERH, TLK2, RRP9, RPLP1, GET1, KIF22, PSMA7, MPHOSPH10, HIRA, NHP2, EIF2B2, PRPF4, CEBPZ, BANP, CHERP, TFAM, STAG2, BUD31, CENPC, PSMD2,
POLD2, ELP4, TOMM40, ELP3, PRMT5, NDOR1, SSRP1, CTDP1, TYRO3, PLK4, NELFA, NCBP2, RNGTT, EXOSC6, POLR3B, TRAPPC1, DPAGT1, EIF4A3, PSMB5, HAUS4, RPS19, PFDN2, MCM3AP, METTL3, RIOK2,
ATP6V1G1, PFN1, NDC80, GINS2, LYRM4, RPN2, GNL3, KIF11, LUC7L3, POLQ, ACTR1A, PDAP1, NAA20, CDC37, SAMM50, PSMC2, GEMIN5, TARS2, RBBP4, ATP5F1D, MED30, SKA2, FBXO5, CHORDC1, DHFR,
INTS6, RPF1, VMP1, POLR2E, DYNC1LI1, CCNC, ARPC4, SF3A3, DHPS, RPS16, UBA3, CDT1, PTPA, DCTN5, USPL1, TSEN54, POLRMT, COPS6, TUFM, SYS1, MASTL, DDX24, RFC2, GTF3C1, ZNHIT2,
CDK1, EEFSEC, MAK16, URB1, HSD17B10, SLC35B1, EXOSC7, SRBD1, RAD9A, UPF2, ATP6V0C, SDAD1, AURKAIP1, UBE2T, SARS2, RPS14, DDX59, TRMT61A, GET3, LSM3, THOC5, MED18, DDX54, SLC7A6OS, BUD23,
MRPS12, KARS1, RNMT, TXNL4B, LAS1L, MRPL38, TYMS, MRPS16, CSTF1, POLE2, MTPAP, PMPCA, TAF5, ABT1, ELP2, ZNHIT3, RFC5, ACTR3, TAF7, IPO7, PUF60, ANKLE2, AASDHPPT, POLR1D, RPS8,
DTYMK, IARS1, ATP6V0B, RPP30, THOC2, HEATR1, POT1, URB2, RPS23, PABPN1, RPLP0, EXOSC4, EIF2B1, ANAPC2, WDR5, RPS2, MRPL28, RCC1L, EFTUD2, RPL23, TRAPPC3, NCAPG, SF3B1, VPS25, RBM25,
HDAC3, TOP2A, SNRPD2, GTF3C5, RPS9, PARS2, DDB1, NIP7, RPL13, PSMA2, NOL9, BRIX1, SRP9, TUBE1, TUBGCP3, CCT4, COX5B, DYNLRB1, ATP5PO, DDOST, CENPW, INTS8, RPF2, HYOU1, PSMA1,
RPL18A, SMNDC1, PRPF40A, EXOSC3, STIL, THG1L, MAP3K7, ENSA, NUDT4, TARDBP, RPL27A, POLR2G, CWC22, NELFB, MRPS18B, MRPL33, COPB2, MRPL50, DNAJC17, ACTL6A, BAP1, CLNS1A, AURKB, TIMM50, POLD3,
ACTR2, ANAPC4, SBNO1, MCMBP, POLG2, TRIT1, MFAP1, CFAP298, NUP62, TIMM22, POLR3K, JUN, DOHH, ESPL1, CHTF8, NLE1, UBA52, WEE1, TELO2, SKIC8, IDH3A, MED26, CCDC86, THOC3, GNL3L,
PPP4C, PHAX, WBP11, MRM2, BANF1, RPA1, SMC3, ALYREF, CACTIN, GFER, PTPN23, TIMM44, RPL35, EIF3M, LARS1, RICTOR, MZT1, NCAPD2, GPN2, RPSA, ISCU, BUB1B, RPL35A, CHMP5, COX5A,
EIF3E, COPE, CHMP4B, ACTR10, KIF23, PAK1IP1, FANCD2, HNRNPL, SF1, GPS1, MCPH1, TFB1M, TEX10, MAU2, GTF2H3, PTP4A2, RBM39, RPS19BP1, CDC5L, SAP30BP, PPIL4, SRSF1, NAA30, NEDD8, PLRG1,
HAUS6, INTS4, PKMYT1, TAF8, XRN1, ARCN1, MRPL3, COPS3, TBCE, RNF20, HUS1, KBTBD6, TIMM10, MRPS34, ELL, FANCF, AATF, MMS22L, CDC27, GFM1, PDPK1, CDK9, CDC20, NOP2, RPA2,
RAD21, RBM17, RBM48, DHX8, NDUFAF3, C9orf78, DRAP1, CTC1, PSMC1, CSNK2B, YJU2, IMP4, ORC6, PNPT1, XRN2, DDX52, PSMC3, CCNH, TAF13, DNAAF10, MRPL41, TBP, DIS3, PSMG3, TRAPPC11,
PPP1R11, UBE2M, SKA3, MRPL53, GLRX5, HAUS8, ROMO1, ELP1, NUP58, CLP1, RPAP1, MIPEP, NOC4L, RPL7A, DCAF13, NUF2, FCF1, NEDD1, INTS15, SARS1, RNPC3, MRPL45, ERCC6L, WDR70, NDUFA13,
RPL30, ABCF1, ATP2A2, ERAL1, DOLK, SACM1L, MRPS2, RRS1, WARS2, SRP19, EEF1G, POLE, TRRAP, SMC1A, TRAPPC4, WDR25, SPCS2, GGPS1, SMS, RANBP1, MNAT1, ZBTB17, CMTR1, ATP6V1F, TEFM,
RRN3, RBFA, MRPS24, PIK3C3, EWSR1, NUTF2, DNLZ, ATL2, WDR55, SLC22A31, COASY, SDE2, CIAPIN1, GUK1, FEN1, NDUFB7, RPL10A, CNOT3, PSMD11, PELP1, PSMB3, TTI1, NUP88, OTUD4, RPL34,
NDUFB10, ATP5PB, GARS1, CDC23, PAXBP1, TAF2, SETD1B, PSMG4, RRP12, LCN8, RTEL1, EXOSC9, MED14, PSMD4, ZPR1, IKBKG, RPTOR, CDC42, FDXR, RPS5, TSLIG1, NUP153, NUCLEOLIN, BRD8, RPS15A,
KATNB1, UBTF, NCKAP1, FBL, RMP24, TAF6, CDC40, PRPF3, DLST, ZCCHC9, TUBG1, HAUS1, EIF3H, TSEN34, HSP90B1, MRPS23, DNAJC9, GTPBP4, NOL7, CPSF2, CKAP5, ZC3H11A, ZNF207, THOC1, NOL6,
HAUS3, KNTC1, MED4, SRSF11, KAT8, EIF1AD, WDR75, YRDC, WDHD1, TOMM22, PRPF19, SPDL1, EXTL1, IPO11, BIRC5, MCM9, NRF1, PGK1, PYROXD1, ALX3, SEC61A1, RPS3A, PLA2G12A, VIRMA, OTOP1,
SPEN, GBF1, MRPL21, ARMC7, ALG14, ILF2, CDC7, RAD17, POLR2D, RCC1, PPP1R2, NECTIN4, NUDCD3, MCM4, IGF1R, MRPS22, ARL2, TUBD1, PALB2, USP39, MRPS21, SLC25A33, TAF3, AIFM1, FANCA,
NDUFB9, SPPL3, EIF5B, TSEN2, SEC16A, HSPA14, TUBGCP5, TRNT1, ATP6V1B2, NOL10, RPP14, MEPCE, YARS2, PCID2, POLR2I, SNRNP27, TDP2, NCBP1, AQR, HAUS5, DSN1, MRPS18C, RPS29, CHMP2A, MRPL15,
NCAPG2, WDR24, NOP56, PDCD2, XTBD1, DDX47, EIF2S3, RUVBL2, UBA2, XRCC6, CPOX, PELO, MTBP, ECD, XRCC2, DARS2, GEMIN4, DEPDC1, DNTTIP2, CTNNBL1, EIF2B3, NONO, DONSON, PSMC4, FAM106A,
KPNA2, TMA16, MIS18BP1, ATP6AP2, NSF, WDR46, RPS25, SNRNP70, SUPT5H, FNTB, FAU, DNAJA3, ZWINT, MED24, SNRNP40, CMPK1, RFT1, RBBP5, SMG7, POLR3A, TAMM41, LCN10, NIPBL, LSM6, LCN15,
CENPA, GATB, OXCT2, SEMA3G, LTV1, DDX56, NFS1, RABGGTA, COPS5, TRMT112, MRPL2, COPS8, POLR1H, AFG2B, TTC1, GABPA, BCCIP, KNL1, MRM3, SETD1A, DDX18, COX11, OPA1, CTR9, RPAP2,
PSMD6, NPAT, SETD2, RTTN, RPS18, CDK7, MRPS6, GINS3, MAP2K7, MRPL37, TTC4, UTP3, PRP4K, PTCD3, INTS10, GTF2A1, SF3A1, SNAPC4, CLASRP, FANCC, TRAPPC8, GRWD1, RPA3, MSTO1, PARL,
PRPF31, POLR1C, CDC73, GRB2, RPL10, CIAO3, NDUFS2, KIF18A, POLR1G, RMP64, MORN3, EFL1, MCRS1, WDR4, PGGT1B, HROB, SRRM1, PPP1R12A, NAA35, DND1, PSTK, NDUFA1, RNF31, PZP, SEM1,
RPL15, SAE1, ANAPC11, ATP5PD, COX15, BMS1, CBLL2, TEDC1, EIF5, NUP188, PSMD14, SRSF3, CFAP20, TUBB4B, HGS, MRPS31, HSCB, ACTR5, RPL32, NCF1, ENTR1, PAFAH1B1, NFYC, PPP6C, DDX21,
HMGCS1, UBE2C, MED21, SMG5, MRPL39, RBMX, THAP1, PREB, ACTR8, ATP6V1D, SMG1, ASH2L, XPO5, IGSF3, RABL6, PFKM, PMPCB, KANSL3, KIAA2013, CDH2, SNRPF, B4GALT7, NDUFA11, KMT5A, EEF2,
TIPIN, YKT6, PDCD5, EEF1A1, TDG, TRIM37, AHCTF1, MRPL12, POLA2, OXA1L, POP7, CTU2, CTCF, LSM5, RPL37A, PHC1, SINHCAF, TBCB, GTF2H1, FURIN, TINF2, ENY2, DCTN2, GTF2B, IQCH,
AAMP, RNF208, PET117, CHEK1, TROAP, RPL27, GTF3C4, RPS13, CENPI, KCNC4, NOPCHAP1, LRCH2, DMAP1, STT3A, PRUNE1, RAD51C, ZNF574, MRPL35, YTHDC1, TIMM23, EIF2S2, UXT, MTRR, PDCD7, NSMCE2,
CIAO1, TERF2, SHOC2, POLR2H, TUT1, TTI2, PDE12, NUP43, MMS19, NXF1, HARS1, PSMG1, MCM5, DIMT1, ILF3, RPN1, PDRG1, NDUFB11, IPO13, UQCRH, FDX2, TAF1A, ELAC2, MRPL22, BRF1,
MRPL18, PPIL2, MAD1L1, DCTN3, MRPL10, ZNF595, SMG6, CHP1, LCN1, EIF1, ISCA1, NDUFA2, TACC3, TRIAP1, ERCC3, TOMM70, NPEPPS, REXO1, INPP5E, MAPKAP1, VPS35, PSMB6, MED20, UQCRFS1, POLR2B,
DDX6, TAF1C, DDX53, PRELID1, MIS18A, ORC1, IL17RB, SNAPC2, COX7C, PMF1, NOTCH2NLA, MAP3K11, NUS1, EIF1AX, USP5, NDC1, PDCD6, MED8, TPR, NOC2L, PGS1, NOL8, ZC3H8, PAIP1, TRMT6,
BRIP1, MST1, COA7, MRPL36, UBE2S, GOSR2, COG1, MARS1, KRI1, VPS29, CENPK, UBR4, ZFX, NDUFB8, TPX2, SNF8, RPL19, PWP1, FOXK2, TOMM20, VTA1, MBD6, GCSH, THAP12, RPP40,
RERE, MCM2, C11orf87, ARF1, SEC13, ZBTB37, CLCC1, BRI3, TIPRL, ZRANB2, TARS1, ZNF777, NAA15, ACADM, CCAR1, RBM14, INTS3, CENPO, SENP6, KPNA1, LARP1, PCF11, CD8B, MRPL47, PAK4,
FIP1L1, RNPS1, SPAG5, SEC63, VPS13D, ABCB7, XAB2, NAPG, MRPL40, INAFM1, MPP3, BRCA1, VAC14, CUL2, CFDP1, FANCB, MED13L, CLTC, TSLIG3B, ERCC1, TBL3, EXOC3, ESPN, USP1, DHX38,
SLC35D1, NFATC4, COX17, UNC50, ISCA2, RAD54L, C1D, WDR62, NUP54, AIRIM, URM1, NOP9, UBQLN4, GTF2H4, ZNHIT6, RNASEH1, NACA, MRRF, DDX49, TAF12, ARX, YEATS2, TFDP1, TRMT5, DNAJC11,
SAP18, SMC5, NOP14, NGLY1, HTATSF1, DIDO1, CHMP6, SAPCD2, COPS2, MZF1, KIF20B, PPIE, FHOD1, XRCC3, U2AF2, MZT2B, LMNB1, SEC61B, RHOT2, CTPS1, PPWD1, PITRM1, SLFNL1, PSMD13, GADD45B,
SEPHS1, TXN2, RHEB, CDC6, AFG2A, ANAPC5, KPNA6, ANAPC1, HDAC8, MED7, C19orf25, TSEN15, CDCA3, PSMD8, TLN1, ABCC6, MRPL19, MED25, NEK1, CHCHD1, MRPL54, MYBBP1A, NAT10, DPPA3, RPRD1B,
USP10, WWTR1, ALG11, MRPL51, UBE2I, PNO1, ACAD9, TMX2, RBM10, VMA21, TTK, SF3B2, NACC2, FMO1, FOXM1, CAPZB, ANKH, VPS52, TMT1A, CNPY2, PIGH, PTBP1, TMEM151A, CFAP410, ENKD1,
C1orf53, ZNF622, MRPL42, NIT1, SHE, MTF2, IPO5, GADD45GIP1, ELOF1, PKN2, WARS1, FLYWCH1, FOSL1, SHQ1, MED23, BCAS2, CTDNEP1, SNU13, EAPP, RPLP2, SRP68, WHAMM, CARS2, HAPLN2, PTPMT1,
CDK11A, CPSF3, SOAT2, APEX1, UQCRC1, RPL9, NARS2, PPP1R15B, CD69, TIMM13, CRLS1, PYCR2, CXXC1, ACTR6, EBNA1BP2, MORF4L1, EIF5A, ENTPD2, HLF, PDCL, PCMTD2, RPL4, MCM7, RNASEK, PLEKHG6,
KANSL2, STX18, BTAF1, SKP1, MAGEB18, DDX20, EIF2B4, UNCX, GPR61, HNRNPH1, GFI1B, ILK, BUB1, MOB4, ZNF830, TNPO1, ARIH1, RNF113A, PISD, GLE1, BAK1, EARS2, MID1IP1, TIMM29, RBM19,
WDR36, PSMG2, MTFMT, PPM1H, VBP1, DLL3, ETV3, NSUN4, FECH, MCM6, LYPLA2, MLNR, UBR5, MYMK, RIC8A, PPAT, DPH7, CENPH, SSR2, MRPS7, PHF2, NPLOC4, XPOT, KRTCAP2, ORC3,
YAE1, DNAJA4, NR2C2AP, COPZ1, DPH5, EXOC4, RNASEH2A, UQCRB, ATP1A1, GALNT6, TANGO6, RFWD3, FKBPL, KIN, SLC7A5, RIOK1, MBTD1, BCS1L, DIPK1B, PRKCSH, COQ4, TRNAU1AP, TOE1, MRGBP, RHBG,
RPS21, SNRNP35, STARD13, MED17, SDHC, GTF2E2, MRPS15, RBBP6, MALSU1, VCF1, PIGM, RPL12, MFN2, OR2C1, ECT2, RPS27, BRD4, ZFC3H1, VMA22, ATP5ME, BLM, ANKRD35, PIGC, RANBP2, UTP25,
RSAD1, NDUFS1, NUP155, NUBP1, MTX1, IL31, PPP1CB, MAGOH, MRPL4, ABCE1, PDE4DIP, CHMP1A, NRDE2, MGA, SOD2, MRPL24, YBEY, HUWE1, MED12, ZNF101, BARD1, MRPL14, CSNK1A1, RTF1, RRM2,
TP53BP2, METTL1, ATP6V1E1, SCO2, MTIF2, GRSF1, RANBP9, ADSL, PPA1, FANCG, INTS1, ZBTB45, DPY30, LRRC73, CNKSR2, PWP2, MED6, NAB2, LIAS, PNN, HSF1, PCNP, COG8, ZNF236, PEF1,
NCDN, GMPS, SSBP4, CARS1, YWHAE, PLEKHO1, RPP38, SLC25A48, INO80, EIF3J, C8orf76, COL1A1, CABIN1, BABAM1, TAF9B, GTF3C3, ESCO2, SLC35B2, COA3, COQ10A, POLR2K, ATRIP, COX10, MAT2A, MYC,
DDX41, MOGS, NUP160, CENPP, EGFL7, MARK2, LETM1, VOPP1, NDUFAB1, CHAF1A, PAQR4, SLC9A3, RPE, COPG1, SOD1, NDUFV2, STT3B, PHF5A, PSMF1, TRUB2, DHX16, MRPL17, MIB1, FAIM2, DPH1,
SLC25A3, HNRNPF, CPSF6, HARS2, CBLL1, CENPX, TAGLN2, CSAD, PAQR6, INTS5, RMI2, ENO1, MTRF1L, CRNKL1, NSMF, GID8, SRFBP1, UTP18, RPP25L, HJURP, G6PD, HORMAD1, TEDC2, MRPL11, DCPS,
SMPD3, RAC1, ASNS, NSMCE4A, PNKP, YY1, PPP2CA, PDXDC1, MED22, OSBP, NOLC1, PFDN6, MRPL49, MPRIP, SASS6, HS6ST2, LIN52, ENTPD8, HEBP1, TBCD, GSPT1, SUDS3, COX20, NGRN, RRP15,
PET100, SPC24, ORC5, GATC, SYMPK, BCL2L12, INTS13, H2BC26, WASF2, MED15, MIMS1, ZMYND10, RAB13, CUL3, PSPC1, C8G, AVIL, RHOG, RBM33, CHAF1B, DEXI, TEN1, GNL2, NDUFAF8, ANKRD52,
NCAPH, ZBTB11, NOC3L, FOXRED1, NUDT17, DDI2, VPS72, POFUT4, ATR, UBE2Q1, APOLD1, PABPC4, CASC3, ELMO2, AGAP2, SUPT20H, ANAPC13, RPL39, DIABLO, MRPL34, LCN6, USP37, GFM2, GATAD2A, COPS4,
EIF4G1, SMTNL2, NELFE, MCM10, FAM3C, PRIM1, OTUD5, KIF2A, UBAP2L, TAF11, FRS2, NMT1, ASF1B, MEX3A, NFATC2IP, FBP1, FXYD6, PI4KA, UIMC1, TTF2, TMEM242, PLEKHM1, NKAPD1, EIF4B, CDK2,
CYC1, EXOSC10, CACNA1B, RP2, KCNK16, CRAMP1, PRSS27, MLF2, METTL17, CFAP97, SNIP1, ATP6V1C1, NOM1, RBM42, DHX29, MINDY1, MVD, SLITRK5, RPL31, LAMTOR5, SRPRB, CRKL, CENPL, MRPL48, SLU7,
KMT5B, RPUSD3, RXRA, RBX1, ECHS1, PAXIP1, PFDN5, PRR25, TTC27, TRIM43, PGD, GPKOW, CRCP, HIGD1B, GTSE1, SRSF7, RNF40, APOF, FANCL, SLC50A1, POLR2F, DNAJC19, INTS14, CEP192, COL5A1,
CARM1, TEKT4, NDUFAF1, L3MBTL2, KHDC4, SP1, NUMBL, ZFR, NDUFB2, C1orf56, UTP11, EFNA3, SLC6A12, MED16, CHMP7, NUDT21, PFDN1, CINP, ACKR5, SMARCA5, DPF2, RAE1, AC007431.1, CIP2A, CDC26,
PARP1, DCAF7, NAF1, CDK2AP1, TUBA1C, SNRPE, CCAR2, ATM, POP1, PRMT1, TMEM258, SPRTN, NELFCD, HNRNPA3, NPL, BORA, COA5, ZC3H10, RHBDF1, WRAP53, MARCHF9, EPRS1, LSM12, GTPBP10, RPL13A,
DUSP12, ZBTB2, ARF3, CARD9, NDUFB5, ZC3H18, CLPP, XYLT2, LAMTOR4, RPRD2, NUP98, PI4KB, ADPRS, FAM32A, HDAC5, GAL, MRPS30, DICER1, NFE2L3, ALS2CL, BORCS8, ZCRB1, MRPS10, DNM1L, ARHGAP42,
PDK3, HIGD2A, TXN, DPH2, ZDHHC18, POLR1E, KCNA6, GAR1, RIF1, U2SURP, TAF10, UBA1, RRAS2, TADA2A, LARP4, LIMS1, OLFML3, BHLHA15, LSR, TOR3A, HCFC1R1, PIM1, RAP1B, ZWILCH, CTDSP2,
RBMX2, ORC2, STAT6, IKZF2, DDX42, WBP1, A1CF, LCNL1, PPOX, DDN, UBAP1, SFR1, INHBE, MDN1, RPAP3, EMC1, DDX27, CAP1, RPL5, TAF4, EAF1, UBAC1, MYO10, INTS2, SRPRA,
SKP2, MLST8, SMARCD1, CCNB1, CTU1, KCNA3, LACTBL1, LIN54, FMC1-LUC7L2, SPATA31J1, RPL41, PPP1R26, UQCRC2, MSX2, PTDSS1, SCFD1, NUMA1, WDR26, PFAS, COMMD3, CDK2AP2, SLC1A5, AFDN, FANCE, GTF2F2,
ARRDC1, VHL, PIERCE1, GLTP, CWF19L2, KPNA4, RADX, HIP1R, RDH5, PDZK1, CIMIP2A, CNOT2, RAB1B, ARHGDIA, TUSC2, MICOS13, SYF2, OBP2A, MAPK8IP1, YPEL5, PKM, RRP7A, KIAA1143, IL12A, ATXN7L3,
POLG, NPDC1, PRKAG1, DNA2, UQCC2, SARDH, PHF12, VASN, MRPS35, PPP1R35, HSP90AB1, ARNT, AMIGO2, RAPGEF3, PPP2R1A, TMEM203, PTX4, AHSA2P, KANSL1, SMC6, ZNF367, GON4L, TUBGCP2, GIPC3, MIS12,
MAST2, MSRB1, SARNP, TIMMDC1, METTL16, PERM1, RMI1, EED, NDE1, ZMYND19, PSMD1, SLC25A26, MED27, KAT2A, DARS1, RPUSD4, C12orf56, METTL14, CAMSAP1, BSDC1, ACO2, WDR3, EIF6, FBXW5, SRRT,
PRKRIP1, ATN1, PNPLA7, PDS5A, CELA1, PYM1, CCDC183, CHD1, TOR1AIP1, CIT, TAB1, MECR, LSM11, DAZAP1, GEMIN7, STAMBP, RSPH6A, MAD2L1, RHOQ, ATP5F1A, TRAF7, MED11, KLC2, DPH3, PTCH1,
MAPT, SCYL1, TPI1, DAXX, NSL1, RPS27A, SURF2, PTTG1, RTN3, TRIO, PTGDS, BRCC3, PIGS
